Gene set: Qk-Ko Freshly Isolated Oligodendrocytes GSE125581 1
Species: Mus musculus
Database: Enrichr library RNAseq Automatic GEO Signatures Mouse
Study: GSE125581
Set type: genes differentially expressed between conditions of a GEO RNA-seq study

Up-regulated or higher (250):
Aatk Abca8b Abcg1 Abl1 Acot7 Acy3 Adam19 Adamts2 Adcy5 Adprhl1 Adss1 Agtpbp1 Aldh3b1 Ankrd13a Ankrd28 Ankub1 Ano4 Ap3b2 Apbb1 Arf1 Arhgef2 Arrdc3 Asns Atp6v1a Atp6v1b2
Atp9a Babam2 Bcas1 Bin1 Bmf C4b Cadps Capn5 Cd82 Cdc42ep2 Cdc42se2 Cdr2l Cerk Cltb Cntn2 Col20a1 Commd3 Coro1b Csf1 Cstb Ctbp1 Ctps1 Ctr9 Cyp27a1 Cyp2j12
Cyth1 Daam1 Ddr1 Dgat2 Dgkd Dgki Diras1 Dner Drd2 Dscaml1 Dusp10 Dusp15 Dync1i1 Dync1li1 Elfn2 Emilin2 Eml1 Eml2 Endod1 Epb41l1 Faah Fam107b Fam117b Fam131b Fam177a2
Fam53b Fbxl5 Fbxo32 Fgd3 Flywch1 Frmd4b FUT10 Gal3st1 Gamt Glyr1 Gm10123 Gna12 Gnb4 Gpd1 Gpr176 Gpr61 Gpr62 Grik1 Gsn Gss Gstp1 H2aj Hdac5 Hebp1 Hip1r
Iah1 Igsf8 Ina Jakmip3 Josd2 Kcnj2 Kdm4a Kif13a Kit Klc1 Klhdc8a Klhl2 Kndc1 Larp6 Lgi3 Lgmn Map6 Marcksl1 Masp1 Mdm2 Mfsd6 Micu1 Mog Morf4l2 Mta3
Mtcl3 Myo1e Nacad Nalcn Nap1l3 Napa Ncdn Nceh1 Nck2 Nedd4 Nfe2l3 Nono Olfm1 Olfml2b Opalin Osbpl5 Otud7b P4htm Parl Pcbp4 Pcdha4 Pde4dip Pdk3 Pdlim2 Phlda3
Phldb1 Pigz Pak1 Plekha1 Plk3 Polr1a Ppfibp2 Ppl Ppp1r14a Prepl Mbp Prickle1 Prkcq Prr5l Ptk2 Ptpdc1 Ptpra Ptprk Ptpro Rab3a Rap2a Relch Rhob Rnf122 Rnf187
Rnf208 Rnf43 Rtkn2 Rtl8a Rtl8b S1pr5 Sbf1 Scamp5 Scrn1 Sec24d Sel1l3 Serinc5 Sh3bp2 Sh3tc2 Shisa8 Slc15a4 Slc27a4 Slc45a3 Slc6a8 Slc75a1 Slc7a14 Slc8a3 Smim3 Snx15 Snx30
Sorcs1 Sox8 Sp7 Spata2 Spns2 Spsb1 Add1 Ss18 Stmn1 Strn Stx2 Sulf2 Syngr2 Synj2 Sytl2 Taldo1 Tbc1d10b Tfdp2 Tle5 Tmcc2 Tmeff2 Tmem117 Tmem163 Tmem229b TMEM28
Tmsb4x Tpd52 Tppp3 Tprn Tpst1 Trappc10 Trim3 Trim35 Trir Trpc1 Tspyl1 Ttc39c Ttc9 Uck2 Usp22 Vldlr Vps33a Wdsub1 Wnt3 Wscd1 Xrcc3 Ywhaq Zdhhc14 Zfp365 Zfyve1

Down-regulated or lower (250):
Ccdc88c, Tom1l1, Atl2, Lrrc8a, Gabrb1, Phkg1, Dzip1l, Slc1a4, Arhgap26, Mras, Fgfr1, Slc7a5, Plcd4, Emp2, Pfkp, Wnt7b, Hrh1, Nherf1, Slc38a3, Cap2, Msi1, Hes5, Slc6a11, Chst10, Dbp,
Boc, Ppp1r3c, Itih3, Ndrg2, Nkain4, Pygm, Psd2, S1pr1, Cables1, Slc25a18, Aqp4, Tmem201, Prdm16, Kcnn3, Slc7a10, Hlf, Trpm3, Shisa9, Dbx2, Tead3, Gjb6, Nadk2, Mapk4, Cbs, Thrb,
Sorcs2, Cers1, Arhgef10l, Caskin1, Sox9, Sfrp5, Ppargc1a, Zfp641, Trib2, Pfkm, Nhsl1, Raver2, Hsd11b1, Exoc3l4, Eps8, Cd38, Eva1a, Paqr7, Arrb1, Slc1a3, Lfng, Atp1a2, Chst1, Kcnk1, Bcan,
Pcdhga12, Dclk1, Appl2, Gstm1, Cyp2d22, Adamts9, Slc41a1, Mmd2, Ngef, Adcy8, Nid1, Arhgef19, Kirrel2, Scd1, Cyp4f15, Tlr3, Trim9, Sema4b, Arhgef26, Adgrb1, Ntrk2, Mro, Palld, Entpd2, Slc4a4,
Acsl6, Sall2, Frmpd1, Aldh1l1, Gcnt4, Slc7a11, Heyl, Als2cl, Clu, Pcdhgc5, Egfr, Gli1, Amigo1, Gpr146, Wnt7a, Pdgfrb, Sfxn5, Scara3, Tiam2, Rfx4, Aox1, Flrt2, Fgfr3, Cacna2d2, Agl,
Notch3, Gpm6a, Igdcc4, F3, Atp13a4, Elovl2, Pls1, Gpr179, Gpam, Prodh, Zfp219, Etv4, Ghr, Vcl, Igsf1, Snph, Or10ad1, Gria1, Kcng4, Sema4a, Mical2, Acot11, Adra2a, Lrig1, Lgi1,
Adgrb2, Npas2, Kcnj16, Nim1k, Ephb3, Syne1, Nrarp, Sdc2, Dgkb, Pla2g7, Per3, Timp4, Paqr6, Fzd2, Igf2, Htra1, Ccdc141, Gdpd2, Gpr37l1, Lgi4, Lgr6, Bmpr1b, Gpr162, Myo10, Nat8f3,
Farp1, Slitrk2, Sod3, Itpkb, Aifm3, Mt2, Zfp423, Acsf2, Asap2, Slc20a1, Slc39a12, Dmp1, Pax6, Csdc2, Chi3l1, Enho, Aldoc, Ucp3, Wwc1, Gpld1, Amot, Tagln3, Tead1, Spred2, Nebl,
Dagla, Fjx1, Grin2c, Lcat, Plce1, Lpp, Camk2g, Tox2, Klhdc7a, Nwd1, Sox1, Gli3, Slc30a10, Vegfa, Tlcd1, Ntsr2, Slc7a2, Drp2, Gli2, Btbd17, Slco1c1, Garem2, Sox21, Pitpnm2, Tnfrsf19,
Fam107a, Cacng8, Kcnc4, Carmil1, Ccdc190, Fzd10, Plpp3, Tril, Fam20a, Sparcl1, Grk3, Fads2, Aldh1a1, Acss1, Arhgef4, Agt, Fam181b, Etv5, Pou3f2, Ttyh3, Flrt1, Acsbg1, Pitpnc1, Slc27a1, Mcc
